dihydrostreptomycin
Homo sapiens, DSigDB

Evidence: expression signature from Connectivity Map microarrays

Down in PC3 cells (1):
APP
